Organism: Homo sapiens
Source: Enrichr library LINCS L1000 Chem Pert
Set type: genes differentially expressed after treatment with a drug or compound
Resource: https://clue.io/

Up-regulated or higher (69):
ABCA5 ABLIM1 ADGRG1 ALDH5A1 ASS1 AZGP1 C3 C6orf62 CD36 CD59 CFB CFI COL5A1 CRYAB CSF2RB DAB2 DCN DEPP1 DNAJB2 DSP FABP4 FXYD3 GDPD5 GPRC5B GSTA1
HCLS1 ID4 IFI27 ISG15 KLF2 KLF6 KRT23 KRT7 LCN2 LOX LPL ME1 NDRG1 NMRK1 NNMT NPTX2 OBSL1 OXTR PDCD4 PDZK1IP1 PHYH PROM1 PXDN RAB11FIP1 RAPGEF2
RHOQ RNF128 RPL38 RUNX1 SATB1 SCD SEL1L3 SERINC3 SERPINA3 SERPINE1 SPINK2 ST6GALNAC2 SULT1A1 TACSTD2 TMEM45A TMT1A VAMP8 VAT1 WIPI1

Down-regulated or lower (51):
PRKCB, NEFL, GNG11, CD9, CKAP4, TNC, ODC1, RGS2, NT5E, KLK11, MALL, SERPINB2, BCHE, PLAC8, CD44, CCND1, CAPN6, HGF, MAL, COL4A6, UBE2S, NOP56, ANP32E, SPRED2, ITM2A,
ABCC5, PHLDA1, PTMA, NPY, STEAP1, SFRP1, HOXB6, PRPF4, CDC20, NFIB, ENPP2, MYH11, ETV1, NRGN, ADRB2, NTS, DUSP4, LPAR1, LRIG1, KRT13, TMEM158, PITX1, GEM, TXN, CRIP1,
TFAP2B

Gene list: LJP005 A549 24H-PD-0325901-0.04
